Organism: Homo sapiens
Source: Harmonizome dataset Tahoe Therapeutics Tahoe 100M Perturbation Atlas
Set type: drug perturbation
Association: gene-drug perturbation associations by differential expression of gene following drug perturbation
Measurement: gene expression by RNA-seq

Increased expression (100):
SCD, ERO1A, HSPA5, ADAM10, EEF2, GOLGA4, ITGB1, MINDY2, ZNF292, ZFAND3, RBM39, TMSB4X, PCBP2, PGK1, PYGB, FLNB, LDHA, KDM3A, GNPDA1, S100A6, HSP90B1, DSCAM, NFAT5, TXNRD1, EIF4A2,
RPL3, RNF145, HSP90AB1, RPS18, APP, PPP2R2A, CAMTA1, UBR5, RBPJ, SQSTM1, SAMD4A, PTMA, NUP58, PICALM, ANK2, COG5, NPM1, NAMPT, EZR, HNRNPA1, GARS1, ZCCHC7, NBAS, SMYD3, GSK3B,
KMT2E, PNISR, LPP, CSDE1, HDLBP, RTN4, HSPA9, TBL1XR1, TOP2B, PABPC1, ELOVL5, ENO2, EPRS1, ZBTB20, HMGA1, TXNIP, B2M, CRIM1, CDC73, BIRC6, EML4, ENO1, SETD5, EVI5, MATR3,
ADAM9, BRWD1, RBM26, HNRNPU, CCNL1, PRRC2C, NCOR1, TMEM41B, ANKRD11, LOXL3, EXT1, UBE2D3, RLF, TJP1, PTBP2, MSI2, NCKAP1, TNRC6B, KMT2C, MED13L, AHNAK, CNOT6L, IBTK, PKM, COPB1

Decreased expression (100):
- GAPDH (glyceraldehyde-3-phosphate dehydrogenase)
- B3GALT1 (beta-1,3-galactosyltransferase 1)
- PDE4B (phosphodiesterase 4B)
- BMP10 (bone morphogenetic protein 10)
- RBMS3 (RNA binding motif single stranded interacting protein 3)
- CPED1 (cadherin like and PC-esterase domain containing 1)
- HSP90AA1 (heat shock protein 90 alpha family class A member 1)
- DIAPH3 (diaphanous related formin 3)
- RPS6 (ribosomal protein S6)
- MKI67 (marker of proliferation Ki-67)
- SMC4 (structural maintenance of chromosomes 4)
- GLI3 (GLI family zinc finger 3)
- TOP2A (DNA topoisomerase II alpha)
- FOXP1 (forkhead box P1)
- SLC1A3 (solute carrier family 1 member 3)
- RFC3 (replication factor C subunit 3)
- TPT1 (tumor protein, translationally-controlled 1)
- RPLP1 (ribosomal protein lateral stalk subunit P1)
- RPL34 (ribosomal protein L34)
- PDE7B (phosphodiesterase 7B)
- RPL35A (ribosomal protein L35a)
- FER1L6 (fer-1 like family member 6)
- HSPB1 (heat shock protein family B (small) member 1)
- ZNF438 (zinc finger protein 438)
- RPS8 (ribosomal protein S8)
- NPAS2 (neuronal PAS domain protein 2)
- CENPF (centromere protein F)
- ATAD2 (ATPase family AAA domain containing 2)
- PKP4 (plakophilin 4)
- TUBA1B (tubulin alpha 1b)
- CITED2 (Cbp/p300 interacting transactivator with ED-rich tail 2)
- NAV2 (neuron navigator 2)
- DLG1 (discs large MAGUK scaffold protein 1)
- CALM1 (calmodulin 1)
- LOC102724023 (glutamine amidotransferase class 1 domain containing 3B)
- TUBB4B (tubulin beta 4B class IVb)
- EMP3 (epithelial membrane protein 3 (MAM blood group))
- NUCKS1 (nuclear casein kinase and cyclin dependent kinase substrate 1)
- CENPE (centromere protein E)
- CYB5B (cytochrome b5 type B)
- HSPH1 (heat shock protein family H (Hsp110) member 1)
- ACTG1 (actin gamma 1)
- HMGB1 (high mobility group box 1)
- MYO5C (myosin VC)
- RPL9 (ribosomal protein L9)
- ANLN (anillin, actin binding protein)
- RPS21 (ribosomal protein S21)
- TNFRSF11B (TNF receptor superfamily member 11b)
- RRM2 (ribonucleotide reductase regulatory subunit M2)
- DPYD (dihydropyrimidine dehydrogenase)
- MACROD2 (mono-ADP ribosylhydrolase 2)
- GALNT5 (polypeptide N-acetylgalactosaminyltransferase 5)
- NUSAP1 (nucleolar and spindle associated protein 1)
- TMSB10 (thymosin beta 10)
- ASPM (assembly factor for spindle microtubules)
- PPDPF (pancreatic progenitor cell differentiation and proliferation factor)
- WWOX (WW domain containing oxidoreductase)
- CCND1 (cyclin D1)
- SLC38A2 (solute carrier family 38 member 2)
- RPL28 (ribosomal protein L28)
- ITGA10 (integrin subunit alpha 10)
- RPL30 (ribosomal protein L30)
- TM4SF1 (transmembrane 4 L six family member 1)
- CRPPA (CDP-L-ribitol pyrophosphorylase A)
- UNC13A (unc-13 homolog A)
- ASTN2 (astrotactin 2)
- PRH1 (proline rich protein HaeIII subfamily 1)
- AEBP2 (AE binding protein 2)
- RPS11 (ribosomal protein S11)
- CENPP (centromere protein P)
- STMN1 (stathmin 1)
- RPLP2 (ribosomal protein lateral stalk subunit P2)
- RPL7A (ribosomal protein L7a)
- FMN1 (formin 1)
- INTS6 (integrator complex subunit 6)
- SEPTIN9 (septin 9)
- PBX3 (PBX homeobox 3)
- CUX1 (cut like homeobox 1)
- TANC2 (tetratricopeptide repeat, ankyrin repeat and coiled-coil containing 2)
- TMBIM1 (transmembrane BAX inhibitor motif containing 1)
- RAN (RAN, member RAS oncogene family)
- RPS10 (ribosomal protein S10)
- PRC1 (protein regulator of cytokinesis 1)
- SYNE2 (spectrin repeat containing nuclear envelope protein 2)
- SOX6 (SRY-box transcription factor 6)
- RPL8 (ribosomal protein L8)
- HELLS (helicase, lymphoid specific)
- NCAPG2 (non-SMC condensin II complex subunit G2)
- RPL37A (ribosomal protein L37a)
- S100A9 (S100 calcium binding protein A9)
- MMS22L (MMS22 like, DNA repair protein)
- IFI16 (interferon gamma inducible protein 16)
- NETO2 (neuropilin and tolloid like 2)
- CCDC138 (coiled-coil domain containing 138)
- CENPK (centromere protein K)
- ALDH1A2 (aldehyde dehydrogenase 1 family member A2)
- RPS13 (ribosomal protein S13)
- HJURP (Holliday junction recognition protein)
- FUS (FUS DNA/RNA binding protein)
- PCNX4 (pecanex 4)

Gene list: Methotrexate_SNU-1
Methotrexate perturbation in SNU-1 cell line (Tahoe Therapeutics)
